Organism: Rattus norvegicus
Source: Enrichr library DrugMatrix
Set type: genes differentially expressed in rat or human cells and tissues after a compound
Resource: https://ntp.niehs.nih.gov/drugmatrix/

Up-regulated or higher (298):
Abcb10 Abtb1 Acaa2 Acsl4 Acta1 Adora3 Adrb2 Auh Alas2 Aldh3a2 Alox15 Alox5ap Amfr Ankmy2 Ankrd13c Anxa1 Arf5 Arhgef12 Armc8 Asb6 Asns Atg101 Atosb Atp2b1 Atp5f1a
Atp5f1c Atp5mc1 Atp6ap2 Atp6v1a Bag6 Bcas2 Bnip3l Bpgm Btf3 Bud31 C1h9orf40 C1qa C1qb C1qc C2 Ca2 Canx Ccdc92 Ccl6 Ccni Cd36 Cd44 Cdc25b Cdc42ep3 Cdc50a
Cdca4 Cdh1 Cdr2 Ceacam1 Chac1 Cic Cirsr Clic2 Clk3 Cln8 Cnn2 Cnppd1 Coxfa4l3 Cpeb4 Cpne3 Creg1 Ctla2a Ctsf Cxcl12 Dennd5a Dgat2 Dhrs1 Dhrs11 Diaph1 Dnajc8
Dnajc9 Dohh Dync1li2 Eef1b2 Ehd1 Eif2ak1 Eif5 Emb Fabp4 Fam117a Fam89b Fbxo7 Fbxo9 Fcgrt Fech Fen1 Fth1 Furin Fzd5 Gabarap Gadd45a Gars1 Gata1 Gch1 Gclm
Gda Ggh Glul Gpcpd1 Gpnmb Gpsm2 Gpsm3 Gpx3 Grn Gss Guk1 Gypc H1f0 Haus4 Hbs1l Hemgn Hipk1 HIST1H4B Hmbs Hmga2 Hmox1 Hspa5 Hypk Id2 Ifrd1
Ifrd2 Igfbp3 Ikzf5 Il18 Immt Irf7 Isca1 Kat2b Kdelr2 Kel Khk Klf6 Lcp1 Lgals3 Lgals3bp LOC120101643 LOC120102456 LOC364802 Lrba Lrg1 Lsm5 Ltap1 Lyl1 Lyz2 Macir
Mag Mdh2 Med25 Memo1 Mier1 Mki67 Mknk1 Mkrn1 Mmp14 Mmp9 Mpp1 Mpst Mrps35 Mthfd2 Mybl2 Ndufa5 Ndufb7 Ndufs6 Nedd4l Net1 Nfe2 Nipsnap3a Nmnat3 Notch2 Nptn
Nptxr Nudt4 Nup107 Nup210 Oas1k Optn Os9 Pcbp1 Pck2 Pdk3 Pecr Pglyrp1 Pip4k2a Pip5k1b Plbd1 Plcg1 Plcl2 Popdc2 Ppp1r13b Ppp1r9b Ppp2cb Prdx2 Prex1 Prf1 Prmt2ip
Prpf39 Prps1 Prr13 Psat1 Psenen Psmb4 Psmc1 Psmd2 Psmd4 Ptpa Ptpn18 Ptpn6 Rab27a Rab6a Ran Rbm17 Rbm3 Rbm8a Rec114 RGD1564906 Rnf10 Rnf130 Rnf187 Rpl13a Rpl35a
Rpl6 Rps20 Rps5 Rps8 Rrm1 Rsad2 S100a9 Samd9 Sdcbp Sdf4 Septin9 Sert1 Sertad2 Sirt2 Slc25a52 Slc30a9 Slc3a2 Slc40a1 Slc7a5 Slc7a7 Smap2 Smc3 Smox Snrnp200 Snw1
Snx3 Son Sort1 Sparcl1 Sqor Stat3 Stmp1 Svip Synj1 Tacc3 Tacr1 Tagln2 Tceal8 Tcf19 Tcp11l2 Tfrc Timm8a1 Tmcc2 Tmem183a Tmod1 Tprg1l Tpt1 Trak2 Tsc22d1 Tsc22d4
Tspan8 Tubb4b Txn1 Txnip Ube2b Ube2l6 Uqcrh Urod Usp32 Usp7 Vcam1 Vsir Wbp2 Wdr1 Wdr26 Wdr45 Xpo1 Xpo7 Yars1 Ybx3 Ypel4 Zc3h15-ps3 Zfand6

Down-regulated or lower (302):
Abi1 Acp5 Actl6a Adgre5 Adprs Ahcy Akap12 Akr1a1 Akt1 Alad Anapc5 Ankrd10 Anp32e Ap1s2 Arap1 Arhgap45 Arhgdib Arhgef18 Arl5c Atad1 Atp1b3 Atp5mc2 Atp5mc3 Atp5pb Atp6v0b
B3GNT1 Babam2 Banf1 Baz1a Bcar3 Blk Bloc1s2 Bri3 Bst1 Bzw1 C1h11orf58 Calm2 Cd37 Cd53 Cd63 Cd74 Cdca8 Cdip1 Cdk1 Cdkn2c Cdv3l1 Cfl1 Cggbp1 Chd3 Ckap5
Clk4 Cma1 Cmtm7 Cndp1 Cnot10 Cnot9 Cnp Cnpy3 Col1a1 Copa Cops4 Cops9 Cotl1 Cox5a Cox7a2l Csrp1 Ctbp1 Ctsz Cxxc5 Cyb561a3 Ddx54 Dek Dennd4b Dpp4 Dstn
Dynll1 Ebf1 Eif2s1 Eif2s3 Eif4a1 Eps8 Erp29 Etnk1 Fbh1 Fbl Fbxl5 Fbxo11 Fcmr Fcna Fcnb Fem1b Fermt3 Flna Fmnl3 Fnbp4 Ghdc Git2 Glcci1 Gle1 Gmfg
Gng2 Golga7 Grk2 Gsta2 Gstp1 Gtf2b Hck Hdac1 Hip1r Hmces Hmgb2 Hmgn3 Hnrnpa1 Hnrnpf Hopx Hp Hspa8 Ibsp Il2rg Inpp5d Ints14 Jchain Kansl2 Katnbl1 Kcna2
Kifc1 Pnp Kmt2b Lamp1 Lbr Lcn2 Ldha Ldhal1 Lig4 Limd2 Lmo4 LOC366772 LOC685548 Lsp1 Macroh2a1 Marcksl1 Mgat1 Micos10 Mob1a Mrfap1 Mrps23 Mrps5 Msl2 Myh9 Myo9b
Nap1l4 Ndufb10 Ndufb8 Nedd8 Cbfb Nid2 Nkg7 Nlgn2 Nme2 Nnt Nop53 Npc2 Npm1 Nudt16l1 Nudt21 Osbpl9 Ostf1 P4hb Pabir1 Pan3 Papss1 Pcna Pgam1 Pgap6 Pgk1
Pgls Phf2 Pik3cd Pkib Plac8 Plcg2 Plxnd1 Pnrc2 Polr1h Polr2g Ppp1ca Ppp1cb Ppp1cc Ppp1r18 Ppp2r1b Prc1 Prg2 Prkd2 Prpsap2 Psma1 Psmb10 Psmb3 Psmb7 Psme1 Ptp4a3
Ptpn7 Pycard Rack1 Rai14 Ralgps2 Raly Rasa3 Rb1 Rbis Rbm39 Rere Rfc3 RGD1561181 Rheb Rnaset2 Rpl10 Rpl10a Rpl12 Rpl23 Rpl29 Rpl32 Rpl39 Rps10 Rps11 Rps15
Rps17 Rps19 Rps3a Rps6 Rpsa Rrp7a RT1-Da RT1-DMb S100a4 Sae1 Sdhb Selenow Serf2 Serp1 Sf3b2 Sfpq Sh2b1 Sit1 Slc16a1 Slc35b4 Smad5 Smim14 Snrpel1 Sod1 Sparc
Spc24 Spcs3 Sptbn1 Srgn Srsf5 St3gal6 Stat2 Stk10 Stmn1 Strn4 Sub1 Supt16h Swi5 Syk Syvn1 Tbca Tbce Timm13 Tln1 Tlnrd1 Tmed9 Tmem131l Tmem14c Tmem223 Tmem256
Tmem263 Tmem50a Tmpo Tor1aip1 Tpcn1 Tpm4 Traf3ip3 Tram1 Trim28 Trim5 Trir Tspan3 Tuba1b Tubb5 Ucp2 Unc93b1 Use1 Usp3 Usp5 Vdac2 Vim Vps29 Vps36 Wipf1 Wtap
Zcchc7 Zfp36l2

Set: Betamethasone-79 mg/kg in Corn Oil-Rat-Bone marrow-3d
